FZD1 knockdown 96h A375
Homo sapiens, Enrichr library L1000 Kinase and GPCR Perturbations

Set type: genes differentially expressed after knockdown, knockout, mutation or overexpression of the named gene
Resource: https://clue.io/

Up-regulated or higher (300):
VCPIP1 PARL ZBTB7A PCDH11Y SUPT20H SLC6A2 S100A5 ARPC2 TRMT9B CYP2D6 NPHS1 PRDM14 PLA2G2E ABCA4 CSN3 EIF2S3 CADPS GPRC5D IRF2BP1 FGF23 PDZD7 RNF103 SH2D2A CCKBR POM121
ZNF576 KIAA1614 HLX NOTCH1 PTH ADAMTS7 KCNJ5 B3GALT2 GARNL3 DNPH1 PRDM12 HSBP1 ZNF506 UBE2D3 KRT35 ANKFY1 MAP2K7 MAPKBP1 IRX5 TRAF3 MYCBP2 CCNJ GRM5 GPR21 CSNK1A1
RBBP4 OR1A1 TAF1A OR7C1 GEMIN7 KCTD17 YWHAZ BRSK2 IFT56 IL22 MASP2 RNF32 DLST GRIN2A ZNF143 MMADHC TOMM22 POU3F3 EML2 SMURF1 NRP2 BCL2 GLRB TLR6 YY2
PTPN12 CCDC30 P2RX5 PPP3R1 HSPH1 SEPTIN2 VIPR2 IBA57 CRKL ZPR1 ZNF589 KSR1 BIN3 MGAT5 XDH N4BP2L2-IT2 KIR3DL1 ITGAM MICOS10P1 APBA3 RAB13 RPS6KA6 ECHDC3 LRRC40 WNT1
AQR KCNMB3 GNRH1 KCNA6 GRM7 CD22 FLJ42627 ARNT PRSS1 ZNF675 ANP32A-IT1 MRNIP HES2 OBSCN SAP30L-AS1 PHLPP1 FAABTP ZC3H7B H2BC14 JAK2 ZNF428 PODNL1 MTF1 AP1B1 CDC14A
RPL23AP7 CHRNE BCL7A NUDT3 CYRIB OR2J2 SIGLEC1 SAFB LRRN2 TTC22 ME2 COL9A1 MXD3 ADAM10 UNC45A CAP1 RPS19 MAP2K5 POLG SAMD4A MGAT3 ZFHX2 MAP3K20 HTR1D FHIT
COG5 CDH8 ALX3 KLHL1 ATP6V1H COLQ MYH15 RANBP6 UBE2I DUSP14 EEIG1 KIR2DL3 KLC1 GNG12 SEC31B WDFY3 AKT2 APOC4 FKBP6 UBE2N QSER1 LPAR2 TMEM156 SUGP1 SAFB2
CUL2 QRSL1 SSTR3 PXDC1 MYBPC3 CLOCK GCNT4 METTL5 RGR RIGI PPAN ICAM3 TPD52L1 PTPRT CPA1 SAT1 HSD17B11 CLUH MYCN INTS7 FAT1 ZNF574 TAOK1 CA11 SPOUT1
RACK1 GPR75 MGAT4C LRRTM4 KCNIP2 NYX ATP5F1D LRP5L TNK2 EMX1 EFNA2 LOC100506469 CETN1 TFIP11 PRDM10 YEATS2 FOXO4 BAIAP2 ASB4 ALPK1 SLITRK2 RGS7 NPDC1 TRAP1 NOP16
AFF2 MYCNOS PRO2964 SERTAD3 ATP8B1 IL5RA KREMEN2 SNU13 TUB PGAM1 RPS13 PTCD1 ADGRE5 NHP2 ATP6V1G2 EGLN2 RGS12 TNRC6B RNF19B LRP12 RANBP17 H3-4 RPL39 CHD7 FLRT1
PTPRN2 CCT8L2 PVRIG ZMIZ2 ZNF696 CCDC92 SH2B1 FUT2 CMKLR2 CFAP46 RPL15 XKR8 TRHR RPL7A DOT1L PNN KCND2 ACSL6 GPR85 ACSBG1 GABPB1 SH3GL1 SGSM3 SNX29 ARAP2
MOG LOC100272216 ZNF292 MAPK11 PTPN6 PPP1R1A FGD2 CMKLR1 GPR12 LILRA3 RBM26 SREBF1 HAP1 LOC100093698 HOXA4 HTRA2 MYO16 GABRA4 DUSP8 PHF14 CLEC16A FBXW7 NFKBIB CEACAM3 HRH2

Down-regulated or lower (300):
PRDX6, ADA2, FKBPL, ZNF471, SGSM2, IFT52, TAF6L, FBXL2, TUBB4B, KDM5B, TMA7, FCGR1A, SERGEF, TPRA1, RPL32, IPO4, NSL1, HNF4A, ASTE1, PPP4R2, IL12B, RSPH14, C1orf159, TBXAS1, ZNF7,
ATF2, UBE2L6, NCKIPSD, RNF40, RRH, AMOT, RPP30, GGA2, KIRREL1, SLC37A4, SIL1, LYVE1, PPARG, LRP1B, CFAP69, WDR73, GABRA6, P2RX2, PAX2, SEC11A, TNFRSF8, LRRC14, RPLP1, RNF41, CCDC82,
RPL28, ADGRB2, RPS27, TGFB1, PRKACG, MAP3K12, LPAL2, IGF2BP3, MOGS, TEAD4, PRDM5, COPB2, HSD17B4, RGS16, TRMT2B, CASP6, TMEM214, CFAP410, HSPA14, SDHB, GORASP1, CLCN1, SENP7, SETD4, WNT2B,
HEATR1, MTMR14, CACNA2D1, MORF4L2, INTS5, CDC42, CACNG1, EIF4B, SAC3D1, TMEM14A, HSP90B1, MTRF1L, ZXDB, RFC5, FARS2, ADCY10, GSTP1, MED17, HFE, SLC25A23, HS1BP3, GEMIN6, ERMAP, RIMS1, HSPA5,
F2RL3, IGHV5-78, TACSTD2, CPS1-IT1, SLC33A1, ARHGAP32, TADA3, SSH1, ORC2, ZNF580, SNRPC, TRMO, PCYT1B, EDDM3A, OLFML1, ARHGAP12, UBL4A, NDUFAF5, SEC14L4, CUL5, MTMR4, GPR31, PDPN, MYL6B, BABAM2,
MYL11, ZNF16, TNNI1, CD5, TSPAN1, FABP4, F2RL2, RNF2, PBOV1, IL27RA, ZNF85, ANAPC1, FAM182B, PCDHGB5, B3GAT3, ACSM1, HERC3, METTL18, ABCC9, SRRM1, FRS3, MGAT2, TUBD1, ZNF41, CAMK2G,
CCDC70, NRSN2, OTULINL, SIX6, SLC4A2, PCDHGB6, VPS13A, KIF1C, EYA4, DPF2, WWTR1, POLR2K, SPCS1, NT5C2, CORO2A, NECAB3, B2M, DRD3, IDH3B, LETMD1, CSNK2B, RPL10, RPS6KA1, FOXE3, DDX47,
HCRT, WASL, MBOAT7, CYLC1, PRL, AHCYL2, QPCTL, ZNF200, TKT, ZNF135, CLCC1, PRKRIP1, SC5D, HCG4, CAMK1, CDK4, KRTAP1-3, ZKSCAN3, RBMY2FP, EXOSC2, RARG, FAM186A, LHX5, NABP2, TPI1,
TMEM123, TBC1D10B, SLC5A12, LOC100507164, SERPINB6, CDC14B, API5, PARVB, ASRGL1, TUBB3, IQCH, SLC25A12, CHEK2, RPS4X, OSMR, EFEMP2, TMEM258, SHANK1, IQSEC2, RPL27A, TMEM109, FBXW2, CYP19A1, RPLP2, TRIM5,
LIME1, KCNV2, CSRP1, ACOX2, NR1H2, RHOG, HSPA6, BLVRA, PHLPP2, LGALS13, SLC9A7, PDHA2, FER1L4, BST2, TIMM23, MED21, MLH1, ZC2HC1C, TMEM50B, POLL, SLC6A8, GRIN2B, RPL13P5, GAPVD1, TBC1D13,
PDHB, SLC22A14, B3GALT5, CACNA1S, UMPS, RPS28, KRT83, FN1, PSMB4, SORBS3, HLA-C, NEDD8, GOLGA2P5, CYBA, SYT11, ARHGEF12, RARS2, FGF7, MATN3, CLIP3, MLEC, PASK, BTBD2, LYPLA2P1, DCAKD,
OR7E87P, EPOR, COL19A1, C6orf62, PLK1, NRAP, TIGD6, SFRP4, MAN1A2, PCYOX1, OGG1, G3BP2, HAND2-AS1, OR3A1, KRT37, PRDM9, C5, ADAM22, HTR6, HRAS, KRT32, UNC119B, RABL3, ZNF407, ALDH3A2
